Organism: Homo sapiens
Source: Enrichr library LINCS L1000 Chem Pert
Set type: genes differentially expressed after treatment with a drug or compound
Resource: https://clue.io/

Up-regulated or higher (27):
- ADH5 (alcohol dehydrogenase 5 (class III), chi polypeptide)
- AFM (afamin)
- APMAP (adipocyte plasma membrane associated protein)
- ASB4 (ankyrin repeat and SOCS box containing 4)
- ASRGL1 (asparaginase and isoaspartyl peptidase 1)
- ATP5MJ (ATP synthase membrane subunit j)
- C2CD5 (C2 calcium dependent domain containing 5)
- CCL18 (C-C motif chemokine ligand 18)
- CDC14A (cell division cycle 14A)
- CDC14B (cell division cycle 14B)
- CDH3 (cadherin 3)
- CEP72 (centrosomal protein 72)
- CROCC (ciliary rootlet coiled-coil, rootletin)
- DPF2 (double PHD fingers 2)
- ENPP1 (ectonucleotide pyrophosphatase/phosphodiesterase 1)
- GRID2 (glutamate ionotropic receptor delta type subunit 2)
- HLA-DRA (major histocompatibility complex, class II, DR alpha)
- IDH3G (isocitrate dehydrogenase (NAD(+)) 3 non-catalytic subunit gamma)
- IGLV6-57 (immunoglobulin lambda variable 6-57)
- L1CAM (L1 cell adhesion molecule)
- LPGAT1 (lysophosphatidylglycerol acyltransferase 1)
- RENBP (renin binding protein)
- SLC27A3 (solute carrier family 27 member 3)
- SNCA (synuclein alpha)
- TMEM230 (transmembrane protein 230)
- WNT6 (Wnt family member 6)
- ZSWIM1 (zinc finger SWIM-type containing 1)

Down-regulated or lower (12):
RGS5, RELB, JAG2, CMAS, CCND1, SMYD3, NR3C1, ATP2B2, DR1, GNL3L, ITPKA, OR2J3

Set: CPC005 PC3 24H-gsk-3 inhibitor ii-10.0
